LJP006 MCF10A 3H-WYE-125132-3.33
Homo sapiens, Enrichr library LINCS L1000 Chem Pert

Set type: genes differentially expressed after treatment with a drug or compound
Resource: https://clue.io/

Up-regulated or higher (95):
IGF1R, BNIP3L, CD52, CGA, FN1, SAT1, SERPINA1, STS, NMNAT2, EGFR, SOD2, DCLK1, ADAM28, SQSTM1, FOXN3, MET, RGS2, AUTS2, CFH, FBN1, CLU, SNAP25, PAPSS2, APOC1, MAP7,
NUPR1, PDGFRA, TMT1A, CD24, GPX4, TCTA, CIRBP, CDKN1B, PYGB, FLNA, BSG, ITM2A, RGS1, RBPMS, RABGAP1L, IGFBP7, TM4SF1, HMGN3, CBLB, KLHL21, IRS2, SLC35F2, HMOX1, HBP1, ERP29,
RPS4Y1, DSP, GULP1, TNFAIP3, PMP22, SPINT2, SYNE2, SKAP2, CD55, TGIF1, ZNF589, KCNMA1, SERPINF1, TFPI, PCSK1, RARRES1, NEFL, CCNG2, CTSS, SOSTDC1, BAG1, FOLR1, NPC1, ADAMDEC1, CD59,
TXNIP, MYH11, LIMCH1, MTSS1, SEPTIN10, SV2B, SMARCA2, TSC22D3, MGAT4B, CKB, EZR, DIXDC1, PIK3IP1, ALDH1A1, PLPP3, NEFH, EPCAM, F11R, CHGB, MGP

Down-regulated or lower (40):
- ALDOB (aldolase, fructose-bisphosphate B)
- ATG3 (autophagy related 3)
- BID (BH3 interacting domain death agonist)
- CASP10 (caspase 10)
- CDC25A (cell division cycle 25A)
- CDC45 (cell division cycle 45)
- CHORDC1 (cysteine and histidine rich domain containing 1)
- CRABP2 (cellular retinoic acid binding protein 2)
- CREB1 (cAMP responsive element binding protein 1)
- ESR1 (estrogen receptor 1)
- FADS1 (fatty acid desaturase 1)
- G0S2 (G0/G1 switch 2)
- GUCY1A1 (guanylate cyclase 1 soluble subunit alpha 1)
- HBEGF (heparin binding EGF like growth factor)
- HCAR3 (hydroxycarboxylic acid receptor 3)
- HMGCS1 (3-hydroxy-3-methylglutaryl-CoA synthase 1)
- HSPA1A (heat shock protein family A (Hsp70) member 1A)
- IFI44 (interferon induced protein 44)
- IL1B (interleukin 1 beta)
- IL1RN (interleukin 1 receptor antagonist)
- ISG15 (ISG15 ubiquitin like modifier)
- KLK11 (kallikrein related peptidase 11)
- KLK5 (kallikrein related peptidase 5)
- LEF1 (lymphoid enhancer binding factor 1)
- MEIS1 (Meis homeobox 1)
- MT1E (metallothionein 1E)
- MX1 (MX dynamin like GTPase 1)
- NEB (nebulin)
- NOP2 (NOP2 nucleolar protein)
- PPIF (peptidylprolyl isomerase F)
- PTP4A3 (protein tyrosine phosphatase 4A3)
- RGCC (regulator of cell cycle)
- RRS1 (regulator of ribosome synthesis 1)
- SCGB2A1 (secretoglobin family 2A member 1)
- SCML1 (Scm polycomb group protein like 1)
- SERPINB2 (serpin family B member 2)
- SLC25A46 (solute carrier family 25 member 46)
- STEAP1 (STEAP family member 1)
- THAP12 (THAP domain containing 12)
- WT1 (WT1 transcription factor)
